Gene set: BRD-K17606413
Species: Homo sapiens
Database: Harmonizome dataset LINCS L1000 CMAP Chemical Perturbation Consensus Signatures
Set type: small molecule perturbation
Association: gene-small molecule associations by differential expression of gene following small molecule perturbation
Measurement: gene expression by L1000 assay

Increased expression (187):
SERTAD3, TPD52L1, GABRP, DLX5, DLX6, PORCN, SIM2, CFD, ECH1, CFH, PRSS21, TPTE, HS3ST1, PSMB1, MACROD1, POMZP3, TUBA3D, PIAS3, C4BPB, CBS, PRAME, CKMT2, TNFRSF1B, STATH, ELF3,
RNF32, RNF141, TMEM8B, DNPH1, ARNT2, POLA2, LAGE3, CYP2E1, ADH7, PDXK, PLEKHA6, CDK16, GABRA3, DGKA, CCT6A, GTF2H4, PMS2P4, CSNK2B, SLPI, IL27RA, CR2, PYGO1, ALDH3A1, HPS4, TANC2,
ETFB, ZNRD2, PEA15, F3, WFDC2, KLHL12, CLUL1, KRT4, EML3, TSN, LEPR, EXOSC7, TMEM156, SLC25A20, FBXO40, DTNB, ICA1, PGAP6, QRSL1, HLCS, CD40LG, SPANXD, NUDT3, ABCF3, PRB3,
GRB14, PSMB6, MID1IP1, PSG5, LAPTM4B, RPL3L, HSPB7, LCN1, HOXC13, PRDM13, RRP7A, G6PD, TGM3, NFIX, BLVRB, ADRB2, TRIM31, EMILIN2, ATPAF2, EFHC1, EFEMP1, NOTCH2, TCIRG1, MARCHF1, SLN,
BRD3OS, ARF5, VTN, WNT5B, PRRX2, GLOD4, ELP3, DNASE1L1, PRKG2, AKR1C2, CTC1, APOBEC3C, B4GALT1, UGGT1, IGFBP3, GNPDA1, HLA-DMA, FUT2, SENP3, ENTPD3, NQO1, COL7A1, NFKBIE, AQP6, SLC15A2,
MYH4, HDGF, MB, PTGES, NDUFS2, GTF3C5, HABP2, FGF5, ENO3, DLX4, SIPA1, IL2, ERBIN, PTPRU, CPT1A, FGD1, UXS1, PSCA, NUDC, MYH2, TMEM134, NAA11, PARVB, MTHFR, TESK1,
EDC4, ANXA4, ITIH3, DCPS, PTPN14, WNT11, WFDC1, APOH, TOR3A, TWF2, KRT5, ACVR1, IL4, ULBP1, PIR, FGF18, FOXA2, GAPDHS, SNF8, BFSP1, GATA1, F2, ID1, YIPF2, ERMP1,
CD151, NCBP2, C4BPA, ALPP, PLP2, ARFIP1, SERPINA10, COASY, VOPP1, PON1, RIPOR1, MRPL12

Decreased expression (200):
UGT2A3 ADGRL2 FZD4 RNF128 PRUNE2 TLK2 OAS1 GIPC2 TOGARAM1 ACE2 RGS5 RBM19 PPP2R2B SKP2 YARS2 SLC17A1 NAP1L3 ACYP1 VAMP1 TBC1D31 AASS CEP43 INTS13 KIF20A KIF20B
ZFC3H1 FABP2 SATB1 ABCB1 TBC1D8B RECQL PARM1 TOR1A COPS7A ADAM10 TLN2 GINS3 ARHGDIB PLSCR4 RPS28 RSAD2 FLT1 AGPAT5 EDNRB MOAP1 LILRB4 EPB41L3 TDRD7 PTPRN CELF2
TNFAIP6 RAPGEF5 TEK SLC17A3 RAB20 TNNT2 PDGFD EDEM1 TMF1 CSF1R BPTF IFFO1 NYX VPS8 ZMIZ1 CMAS PTPRD BBOX1 PCLAF PPP1R14D DOK5 LIPG LAT2 C2CD5 ATP8A1
PCCB PPP2R5E ABHD6 SATB2 PTGDR2 NRIP1 SORL1 KLK1 RUFY3 PIN1 LRRC19 RNF130 CDH6 DNAJC9 WASF3 TASOR2 PGBD5 CCL11 RB1CC1 LDB2 FLT4 SETD3 E2F8 KHDRBS3 WBP11
URB2 ARMC8 KBTBD11 PNMA2 BMP2K ERC1 RIC8B ABLIM1 AKR1A1 LTA4H TMEM115 MED13 ATOH1 FCER1G PNMA8A A2M HELLS ISCA1 ATP11A ZW10 TRAF6 ZFR PANX1 SPARC HJURP
IFI44L TOP1 IFIT3 GREM1 ERCC6L MX2 ZNF85 CDH2 ABHD17B ALKBH1 DNM1L FBXL14 MINDY2 MAN2A1 LARS1 SAMD4A MLF2 ERCC4 APC DET1 CHRNA1 ZNF536 CLPX DNAJC6 RYBP
TEX15 VIP PRDM4 RNGTT PFDN1 KCNMB4 PGRMC1 FKTN RIN2 GSPT2 FBXO21 CNOT2 SRSF5 NPTX2 ENOX1 CDK19 CENPE CCND1 ELP1 CHP2 WASHC4 GLA MUC2 MOGAT2 TRIM37
DFFB CCSER2 USO1 NKAPD1 RAP2A USP8 STAT1 VEZT SEC14L5 NEFM HMG20B NCAPG2 MTR CREG1 MARCHF3 NDRG4 FASTKD5 NR1D2 IFI27 NOX4 PRPSAP2 XKR8 TMED2 MX1 SPINK4
